CRCGN011_HEPG2_24H:O19
Homo sapiens, Harmonizome dataset Carcinogenome Chemical Perturbation Carcinogenicity Signatures

sulfafurazole 40.0 um perturbation at 24 h in HEPG2 (Carcinogenome)

Set type: small molecule perturbation
Association: gene-small molecule perturbation associations by differential expression of gene following small molecule perturbation
Measurement: gene expression by L1000 assay

Increased expression (31):
MLLT11, PNKP, HERC6, PPARG, P4HTM, CHN1, AMDHD2, PRKCH, SERPINE1, BAMBI, JADE2, PHKA1, VGLL4, CHEK2, GPAA1, KIFBP, PLSCR3, FASTKD5, GPER1, CSNK1A1, CDPF1, MEST, COL11A1, TPD52L2, GPATCH8,
KAT6A, DCLRE1B, PTBP1, VPS28, HOMER1, EGR3

Decreased expression (39):
CCNB2, TRIB3, PPP2R3C, DNM1L, CASP7, NUP85, LDHD, CHMP4B, MAP7, CCDC86, ADI1, GNAS, PCNA, OXA1L, MAPK13, MRPS7, NRIP1, ITGB1BP1, PCK2, DDX3Y, ERBB2, PDXDC1, ACAA1, SLC7A5, CPNE3,
GGA3, TRIP4, LLGL2, SUMO4, UBE2W, GRB2, LRRC59, ELMO2, CIDEB, TEX14, SAP30BP, ACOX1, TCTA, BPHL
